Organism: Homo sapiens
Source: DSigDB
Evidence: expression signature from Connectivity Map microarrays

Down in HL60 cells (4):
- GUSBP3 (GUSB pseudogene 3)
- GUSBP9 (GUSB pseudogene 9)
- LOC100653061
- ATXN7L3B (ataxin 7 like 3B)

Down in PC3 cells (1):
- APP (amyloid beta precursor protein)

Up in PC3 cells (8):
AP1S1, CCN1, COG5, HIRA, PIP5K1A, PPP3R1, RAD23B, RCC1

Compound: oxprenolol
